Organism: Homo sapiens
Source: Harmonizome dataset NIBR DRUG-seq U2OS MoA Box Gene Expression Profiles
Set type: drug perturbation
Association: gene-drug perturbation associations by differential expression of gene following drug perturbation
Measurement: gene expression by RNA-seq

Increased expression (2):
IL10RA, RPL23

Decreased expression (2):
COX7B, TMEM184B

Set: BE-57-VZ17_0.01uM
Dose=0.01uM (Novartis)
